Gene list: AE-39-SG01_0.01uM
Species: Homo sapiens
Database: Harmonizome dataset NIBR DRUG-seq U2OS MoA Box Gene Expression Profiles
Description: Dose=0.01uM, Methyl 2-(2-chlorophenyl)-2-(6,7-dihydrothieno[3,2-c]pyridin-5(4h)-yl)acetate, P2RY12 antagonist targeting P2RY12 (Novartis, 2806)
Link: https://pubchem.ncbi.nlm.nih.gov/compound/2806
Set type: drug perturbation
Association: gene-drug perturbation associations by differential expression of gene following drug perturbation
Measurement: gene expression by RNA-seq

Increased expression (6):
- POLR2L (RNA polymerase II, I and III subunit L)
- JTB (jumping translocation breakpoint)
- RPS18 (ribosomal protein S18)
- CDKN3 (cyclin dependent kinase inhibitor 3)
- UQCRQ (ubiquinol-cytochrome c reductase complex III subunit VII)
- ARF6 (ARF GTPase 6)

Decreased expression (1):
TRUB2
